Famciclovir-112 mg/kg in Saline-Rat-Liver-0.25d
Rattus norvegicus, Enrichr library DrugMatrix

Set type: genes differentially expressed in rat or human cells and tissues after a compound
Resource: https://ntp.niehs.nih.gov/drugmatrix/

Up-regulated or higher (322):
Aadac, Aadat, Acly, Adipor2, Agt, Ahcy, Akap4, Akr1c14, Akr1d1, Alb, Aldh6a1, Anapc11, Ang, Apoa5, Apoo, Arg1, Arl8b, As3mt, Asgr1, Atp1b1, Atp5f1a, Atp5f1c, Atp5mc1, Atp5mc3, Atp5mf,
Atp6v0b, Atp6v0e2, Avpr1a, Baat, Bag1, Brk1, C1qa, C1qb, C1qc, C2, C5l1, Ccl22, Ccl6, Cct2, Cd3d, Cd74, Cdc50a, Cdo1, Cfap20, Chpt1, Churc1, Cisd1, Clta, Cmbl, Comt,
Cops9, Cox18, Cox5a, Cox7b, Cstb, Cth, Cxcl12, Cycs, Cyp1a2, Cyp3a18, Cyp3a23-3a1, Cyp4f6, Cyp7a1, Dapk1, Dcun1d5, Dcxr, Decr1, Depp1, Dgat2, Dio1, Dnaja2, Dnpep, Dus1l, Dync1i2, Echdc2,
Eef1b2, Ei24, Eif2s2, Eif5, Enc1, Enpp3, Ephx1, Esd, Etfb, Fabp1, Fabp2, Fads1, Fam111a, Fbp1, Fetub, Ftcd, Fth1, Fyttd1, G6pc1, Gabarap, Gars1, Gbe1, Gc, Gch1, Gchfr,
Gck, Gckr, Ghdc, Gk, Glod5, Glrx3, Glul, Gnmt, Gnpnat1, Grhpr, Gsta3, Gusb, Hadh, Hao2, Hbs1l, Herpud1, HIAT1, Hp, Hsd17b10, Hspa5, Hspa8, Hypk, Ibsp, Icam1, Ifrd1,
Insig2, Itih4, Khk, Klf15, Kmo, Lage3, Lamtor2, Lamtor4, Ldha, Ldhal1, Lgals8, Lipc, LOC120101643, LOC366772, Ltap1, Lypla1, Macrod1, Mal2, Med21, Memo1, Mgst1, Mogs, Mpc1, Mrpl15, Mrpl41,
Mrpl42, Mrpl53, Mrps23, Mrps28, Mrps33, Mrps35, Mrps5, Msrb1, Mtarc1, Ndfip1, Ndufa3, Ndufb5, Ndufb7, Ndufb8, Ndufs2, Ndufs6, Ndufv2, Ninj1, Nipsnap3a, Nit2, Nlgn2, Nme2, Nop10, Npc2, Nqo1,
Ntmt1, Nudt4, Nupr1, Oas1k, Os9, Pabir1, Pacc1, Pah, Park7, Pbld1, Pcbp1, Pccb, Pck1, Pdcd6, Pecr, Pef1, Perp, Pet100, Pgcka1, Pgk1, Phb2, Pigr, Pkdcc, Pkig, Pklr,
Plac8, Plau, Plbd2, Pc, Pold4, Polg2, Pon1, Pon2, Pop5, Popdc2, Ppcs, Ppp1r3c, Ppp2ca, Prap1, Prdx1, Prelid1, Prodh2, Psat1, Psenen, Psmb10, Psmb4, Psmb7, Psmb9, Ptpa, Pts,
Pxmp2, Pxmp4, Rab5if, Rack1, Ran, Rarres2, Rbbp7, Rbis, Rcl1, Retreg1, Rexo2, RGD1561181, Rida, Rnase4, Rnf139, Rpl10, Rpl12, Rpl18, Rpl23, Rpl29, Rpl32, Rpl35a, Rpl39, Rpl6, Rps10,
Rps11, Rps15, Rps17, Rps20, Rps3a, Rps5, Rps6, Rps8, Rpsa, Rtcb, S100g, Sar1b, Sars1, Sdhb, Sdhd, Selenof, Selenop, Serpina10, Serpina3c, Serpina3n, Sert1, Sigmar1, Skap2, Slc10a1, Slc22a18,
Slc2a9, Son, Srd5a1, Ssr2, St3gal6, Stag1, Stard10, Stbd1, Sult1a1, Sult2a1, Sumo3, Tagln2, Tars1, Tbca, Tfrc, Tgoln2, Timm10, Tmem11, Tmem150a, Tmem205, Tmem256, Tnfsf12, Tsc22d1, Tsku, Tspan31,
Tubb4b, Txn1, Tyrobp, Uba2, Ubl3, Ugdh, Ugp2, UGT1A6, Ugt2b15, Uqcrh, Vdac3, Vkorc1, Vmp1, Vps29, Vps51, Yars1, Ywhah, Zc3h15-ps3, Zfand6, Zfp189, Zfp354a, Zfx

Down-regulated or lower (278):
Abcb6, Abcc2, Abcc6, Abhd14b, Acaa1b, Acaa2, Acadl, Acadm, Acads, Acadvl, Acsl1, Acsl4, Acyp1, Adh1c, Adi1, Adra2b, Agxt2, Ak3, Alad, Alas2, Aldh3a2, Amacr, Ammecr1l, Apcs, Apoa2,
Apoc1, Apoe, Araf, Arl1, Aspg, Atp13a1, Atp5pb, Babam2, Baz1b, Bckdhb, Bet1, Bpnt1, Bsg, Bzw1, C3, C4bpa, C4bpb, C9, Ca3, Canx, Cbr4, Ccdc47, Cd1d1, Cd302, Cd63,
Cdc42, Cdh1, Cdh17, Cela1, Ces1c, Ces1e, CES5, Cfi, Cideb, Clec4f, Clu, Cmc1, Cmpk1, Coa5, Col18a1, Col4a1, Copb2, Cope, Cox14, Cp, Cpb2, Cpn1, Crem, Csad, Ctsc,
Cyb5a, Cyp2a2, Cyp2c11, Cyp2c22, Cyp2e1, Dab2ip, Ddc, Dhrs1, Dmgdh, Uox, Dpys, Egfr, Eif2s1, Enpep, Enpp2, Erlin1, Erp29, F10, F5, Fabp7, Fahd1, Fasn, Fbxw5, Fh, Fkbp1a,
G0s2, Gda, Glmp, Glyatl2, Grpel1, Gsta2, Gstm1, Gstp1, Gstt3, Gucy1b2, Gys2, Haao, Hacl1, Hmgcs1, Hmgn1, Hnrnpm, Hprt1, Hrg, Hsd17b2, Hsd17b6, HSD3B, Hsd3b7, Hspe1, Iah1, Id3,
Idi1, Igfbp3, Isca2, Itih3, Itpa, Ivd, Kansl1l, Kat2b, Pnp, Klkb1, Lcat, Lias, Lmbrd1, LOC100125365, Lsr, Map2k5, Mat1a, Mbl1, Mgat4b, Mpnd, Mrfap1, Msl2, Msmo1, Mst1, Mtarc2,
Mvd, Myd88, Myh9, Naxd, Naxe, Ncl-ps1, Ndufb10, Ndufb11, Nedd4, Nedd8, Nfe2l2, Nfib, Nherf1, Nipsnap1, Nit1, Npm1, Nsdhl, Orm1, Osgin1, Ostf1, P4hb, Papss2, Pdia3, Pdia4, Pdia5,
Pemt, Pex14, Pex19, Pfkfb1, Pgam1, Pgrmc1, Pip4p1, Plg, Plrg1, Pmvk, Polr2i, Ppa1, Ppif, Ppp2r1b, Prdx4, Prkd3, Prph, Psma5, Psmd11, Psmg1, Ptgr1, Pttg1ip, Rbm25l1, Rbm8a, Rbp1,
Reln, Retsat, RGD1564906, Rnf10, Rpl10a, Rps19, S100b, Sc5d, Scp2, Sdf2l1, Sds, Sec11a, Selenoh, Selenow, Serp1, Serpina3m, Serpind1, Slc22a7, Slc25a10, Slc25a20, Slc25a25, Slc25a30, Slc25a33, Slc27a2, Slc2a2,
Slc38a3, Slc7a9, Slco1a1, Smim14, Snrpel1, Snw1, Sparc, Sparcl1, Spcs3, Srrm2, Srsf5, Stac3, Stap2, Stat2, Stt3b, Sub1, Suclg1, SULT1C1, Sult1e1, Swi5, Tcea3, Tcp1, Thada, Tle5, Tmbim6,
Tmed9, Tmem14c, Tmem176a, Tmem218, Tmt1a, Tor1aip1, Tprg1l, Tpt1, Trak1, Tram1, Tspan12, Tst, Txnip, Ube2b, Ubl4a, Ubqln1, Unc50, Upb1, Urah, Urod, Usp2, Vtn, Wbp1l, Wbp2, Wfdc2,
Xirp1, Xylb, Zfp36l1
